Silenced gene: MTMR11
Species: Homo sapiens
Database: CM4AI KOLF21J CRISPRi Gene Perturbation Atlas, Harmonizome

Up-regulated genes (255):
ACMSD, ACOT12, ADPRS, ADRA2B, AIFM3, ALOX15, AMBP, AMN1, ARHGAP36, ARMC12, ASB12, ASB4, ASPA, BACC1, BEAN1, C10orf67, C19orf38, CAMTA1, CAPN11, CATSPERH, CCDC42, CCDC78, CCER2, CCR6, CD1D,
CD2AP, CD300LG, CDH10, CDHR5, CDK16, CDKL4, CEBPA, CELA1, CELA2B, CELF3, CES3, CFHR2, CLASP1, CLEC19A, CLK3, CNBP, CNMD, COMMD2, CRB3, CRIM1, CRTAM, CYP4B1, DDC, DLL4, DMRTC2,
DNAAF1, DNAH8, DUSP1, DUSP13B, EBF2, ELAVL4, ERAP2, ERO1A, ERVW-1, FAM194C, FAM228A, FAM91A1, FAS, FBL, FCGR2B, FGF13, FGF21, FKBP1C, FLAD1, FMR1NB, FOLR1, FOXD1, FRG2C, FUT2, FYRD1,
GABRA6, GDPGP1, GFI1B, GFRA2, GGN, GLOD5, GLRX3, GOLGA6A, GOLGA8H, GPAT3, GPBAR1, GPX6, GSG1, GSTT2B, H4C12, HEPACAM, HES2, HLA-DQA1, HNF1B, HNRNPR, HPF1, HPS3, HS2ST1, IGF2BP3, IL11,
IRAG2, KCNA2, KCNE4, KCNH4, KCNJ1, KCNMB1, KIAA0753, KITLG, KLK14, LAMA4, LCNL1, LMOD2, LOC124902436, LOC124906892, LRATD2, LRCH1, LRG1, LTA, LY6K, MAB21L2, MAL, MAPDA, MEDAG, MEPE, MFAP5,
MMP17, MMP20, MPG, MRC1, MSR1, MSS51, MYH6, MYOM3, NDUFA13, NFIC, NIP7, NMUR1, NR5A2, OLFML1, OPRK1, OR10H5, OR13D1, OR1C1, OR2B6, OR6F1, OTP, P2RX7, P2RY8, PARP10, PAX6,
PDCD7, PDE10A, PDE4C, PF4, PGC, PLA2G2A, PLCD4, PLPP4, PLXNB3, PNMA6E, PODN, PODNL1, POMP, PPEF2, PPP1R3F, PRDM6, PRH2, PRPH2, PRRG4, PRSS36, PSD, PSORS1C1, PTGES2, PTPRB, QTRT2,
RDH16, RERGL, RNASEH2B, RNF39, RPS15, RRAD, RTL9, SCIN, SCN2B, SEC62, SH2D6, SHD, SIDT1, SLC16A11, SLC51A, SLC5A11, SLC6A3, SMIM45, SOX18, SP6, SPAM1, SPATA31H1, SPDEF, SPHKAP, SPIN1,
SPMIP10, ST3GAL3, SULT6B1, SYBU, SYT5, TAF1, TARDBP, TAS2R30, TBC1D10C, TBC1D5, TBX6, TCF21, TCF3, TDRD9, TEX22, TGM6, THBS1, THSD1, TICAM1, TIGD3, TLE6, TMEM219, TMEM272, TMEM40, TMEM88,
TMEM97, TMIGD3, TNFRSF13C, TRIM60, TSNAXIP1, TSPAN10, TSPAN16, TSPAN19, UBA2, UMAD1, USP26, VAX2, VN1R1, VPS51, VTCN1, WASL, WFDC6, WFDC8, WLS, XKRX, YBEY, YWHAB, ZBTB22, ZCCHC12, ZMYND10,
ZMYND12, ZNF263, ZNF575, ZNF648, ZSCAN20
